Organism: Homo sapiens
Source: Harmonizome dataset LINCS L1000 CMAP Chemical Perturbation Consensus Signatures
Set type: small molecule perturbation
Association: gene-small molecule associations by differential expression of gene following small molecule perturbation
Measurement: gene expression by L1000 assay

Increased expression (17):
DUSP3 TM7SF3 PIWIL1 GRIK1 CETN1 SLC2A5 RBMXL2 PGK2 YBX2 DOLPP1 FEM1C SCN2B SLC35D1 POMT1 PLCB3 C9orf78 ARPC5L

Decreased expression (15):
PLA2G4A, DNAJB6, SHTN1, PHF10, SPR, COPB2, PI15, PEPD, TGFBR3, CHM, MSLN, PPP2R2D, SCUBE2, PRKACB, MEF2C

Gene set: BRD-K00972013
